# testosterone_mouse_brain striatum_GSE49986_ligand:285

Organism: Mus musculus
Source: Enrichr library Ligand Perturbations from GEO
Set type: genes differentially expressed after treatment with a ligand
Resource: http://www.ncbi.nlm.nih.gov/geo/

Up-regulated or higher (269):
Cfap299, Akap19, 1700123O20Rik, 2510009E07Rik, 4833439L19Rik, Abtb3, Adhfe1, Aftph, Agap1, Ahcyl2, Apbb2, Arl14ep, Arl4a, Atad1, Atp1b1, Atp5pf, Atp6ap2, Atp6v1c1, Atp8a1, Atraid, Avp, AW549877, Baalc, Bccip, Bhlhe40,
Bltp3b, Brd4, Cacna1g, Cacng3, Cacng4, Cacng5, Caln1, Capn7, Cartpt, Cbx5, Cck, Cd52, Celf4, Cep63, Chchd4, Chgb, Chst8, Ciart, Cirbp, Cldn10, Clptm1l, Cmtm6, Cnot3, Coa5, Cog6,
Cops6, Coq10b, Coq7, Cox7a2l, Cplx2, Cpne4, Cpne9, Cyria, D5Ertd579e, Dapk2, Dars1, Defb11, Dipk1a, Dnajc27, Dynll2, Eef2, Egr2, Elavl2, Errfi1, Etv1, F2r, Fam13c, Fbl, Fbxo3, Fgf12,
Fhl1, Fkbp2, Frmd6, Gabbr1, Gabra3, Gdi1, Gemin6, Ggnbp2, Gh, Gjb2, Gkn3, Gm5148, Gm5643, Gnb1, Golga7, Gpbp1, Gpm6a, Gpr12, Gpr158, Gpr176, Grhl1, Gspt2, Gtf2h5, Hbb-b2, Hcrt,
Hdhd2, Hmgcs1, Hmgn1, Hnrnpk, Igdcc4, Ik, Inpp5a, Irs2, Itgb3bp, Jkamp, Katnal1, Kcmf1, Kcna2, Kcne2, Kcnip4, Kdelr2, Kif21a, Kif5c, Lpin1, Lrrtm1, Lsamp, Lsm8, Map7, Mapk1, Mapk8,
Mbnl2, Med10, Medag, Mmadhc, Mrpl18, Mrpl42, Mtch2, Mtpn, Myoc, Napepld, Ndufa6, Nr1d1, Nrarp, Nrbf2, Nrn1, Nrxn1, Nsf, Ntng1, Nucks1, Nudt18, Nudt4, Nupr1, Ogfrl1, Ogn, Oprk1,
Osbpl9, Oxt, Pcdh17, Pdzrn3, Per2, Pfdn2, Pfdn4, Pik3ip1, Plaat1, Plekha1, Pmch, Polr3e, Polr3k, Pop7, Ppp1cb, Ppp2cb, Ppp2r5c, Ppp4r4, Prdx3, Prkcd, Prl, Prlr, Psma4, Qtman, Rab12,
Rab5a, Rab6b, Rabggtb, Rac1, Rae1, Ranbp1, Ranbp6, Rapgef4, Rasgrp1, Rbbp7, Rbm3, Reep1, Reep4, Rgs16, Rgs7, Rhbdl3, Rida, Rnf11, Rnf44, Rora, Rpl22, Rragd, Rsl24d1, Rufy3, S100a8,
S100a9, Scamp1, Sdcbp, Serinc3, Serp1, Sgk1, Sh3gl2, Slc12a8, Slc13a4, Slc17a6, Slc25a12, Slc2a13, Slc41a2, Slc6a15, Smco3, Smyd2, Snca, Sncg, Snx6, Spata24, Srp9, Srsf12, Srsf5, Ssbp2, Sspn,
Stambpl1, Strip2, Sumo1, Syt1, Tafa4, Tcf7l2, Tfb2m, Tfg, Tfpt, Thoc1, Tiam1, Tmed4, Tmem167b, Tmem255a, Tmem65, Tmem80, Tnfrsf11b, Tnnt1, Tpt1, Trappc2, Tsc22d1, Tsc22d3, Tshz3, Tspan3, Tspyl3,
Ttr, Ubap2, Ube2e3, Ugcg, Unc13c, Usp12, Usp22, Vamp4, Vav3, Wfdc2, Xpo6, Zfhx2, Zfp160, Zfp239, Zfp281, Zfp532, Zfp91, Zfpm1, Zic1

Down-regulated or lower (331):
Bbln, 1700030K09Rik, 1700071K01Rik, 2310011J03Rik, Pex39, Micos13, 3110009E18Rik, Brme1, Depp1, Abcc10, Abhd16a, Acat2, Acbd4, Acy1, Adcy4, Adgrl4, Afap1, AI837181, Aimp2, Aip, Ak1, Aldh6a1, Alkbh7, Aprt, Arap3,
Arc, Arf5, Arglu1, Armc6, Ass1, Atf6b, Atp5f1e, Atpsckmt, B9d1, Baz1b, BC029214, Bcat2, Brms1, Grcc10, C1qtnf12, Cadps2, Camkv, Cap1, Ca11, Cbr1, Cbr3, Cbx8, Ccdc107, Ccdc28b, Ccdc32,
Ccdc90b, Ccl9, Ccn2, Cd151, Cdyl, Chchd6, Clec2d, Clpp, Cnih4, Coil, Col9a2, Colgalt1, Commd6, Commd9, Coro1a, Crocc, Cryba4, Crybb1, Csgalnact1, Cuedc2, Cyb561d2, Cyp2d22, Mydgf, Dctpp1, Ddx51,
Dhcr7, Dhrsx, Dok4, Dpp3, Dpp7, Drd2, Dtymk, Dusp19, Edn1, Efna1, Eif3k, Eng, Erich5, Exosc5, Ezr, Fars2, Fbll1, Fbxo6, Fcgrt, Fcrl2, Fdps, Fgfr2, Fkbp8, Foxg1, G0s2,
Gabrd, Gadd45b, Gal3st1, Gdf10, Gfm2, Gfus, Gja1, Gjc2, Gmppb, Gng11, Got1l1, Gpn2, Grb7, Gtf2h3, Gtpbp6, H1f2, Hdac11, Hdhd5, H2ac18, Hmgcs2, Hsd17b10, Hsd3b2, Hspb8, Hspe1, Ica1l,
Icam5, Id3, Idh2, Ifi27l2a, Il11ra1, Inf2, Insc, Insl6, Irf8, Itgb5, Itih3, Josd2, Kcnj4, Kcnk13, Kirrel3, Klc4, Klhl13, Klk8, Kptn, Kremen2, Large1, Lemd2, Lmf1, Lpcat4, Lrrc24,
Lsm3, Lsm7, Ly6h, Lztr1, Map1lc3b, Metrn, Micu2, Mlh3, Mlycd, Mnat1, Morn2, Mras, Mrpl11, Mrpl14, Mrpl53, Mrtfb, Msantd1, Msc, Mtif3, Mvb12a, Myl4, Nat8f1, Ncald, Ncoa5, Ndfip2,
Ndrg1, Ndufaf5, Ndufb2, Necap2, Nherf2, Nme3, Notch1, Npas4, Npc2, Npy, Nrn1l, Nsmce1, Nthl1, Nubp1, Nudt22, Olfml2b, Olfml3, Or13n4, Opalin, Otulin, Oxld1, Pafah1b3, Pald1, Pdcd2l, Pex16,
Pfkfb4, Pglyrp1, Pgm2, Pgp, Pheta1, Phgdh, Pigx, Pla2g15, Plch2, Plekhj1, Plxnb3, Pmpcb, Pnmt, Pold2, Polr2f, Polr2k, Por, Ppie, Ppp1r14a, Ppp1r35, Prf1, Prrg2, Psmb5, Psmb9, Psmd13,
Ptges2, Ptges3, Ptpa, Ptpn18, Ptpn5, Pum2, Pvalb, Pycr2, Qtrt1, Rab5c, Rabac1, Rasl12, Retreg2, Rhbdl2, Rhob, Rhod, Rilpl2, Ring1, Rit1, Rita1, Rnpep, Rpa3, Rpain, Rpl13a, Rplp0,
Rprml, Rps19bp1, Rras, Rtf2, Rtkn, S100a10, S100a13, Samd9l, Sar1b, Sdhd, Serf2, Sh3glb2, Sirt7, Slc12a3, Slc1a3, Slc25a34, Slc25a38, Slc25a47, Slc29a1, Slc50a1, Slc66a2, Slco1c1, Slx9, Smagp, Smarcd2,
Smpdl3b, Snrnp25, Snrpc, Snx8, Sox9, Sppl2b, Sri, Ssr4, Stimate, Tagln3, Taldo1, Tbc1d10c, Tesc, Thap4, Thop1, Tle6, Tmem121, Tmem132a, Tmem132e, Tmem160, Tmem205, Tmem208, Tmem38a, Tpbg, Tpd52l2,
Tppp3, Triap1, Trim11, Trim37, Trim47, Tusc2, Twf2, Txn2, Txndc15, Tyrobp, Uap1l1, Ubac2, Ubxn6, Ugt8a, Urm1, Vbp1, Vgf, Vstm4, Vstm5, Wdr5, Wfdc1, Wnt2, Ywhag, Zbtb17, Zc3h6,
Zfc3h1, Zfp715, Zfp871, Zfp13, Znhit3, Znrd2

Study: GSE49986
